GOSR2
Homo sapiens, Harmonizome dataset CM4AI KOLF21J CRISPRi Gene Perturbation Atlas

golgi SNAP receptor complex member 2. This gene encodes a trafficking membrane protein which transports proteins among the medial- and trans-Golgi compartments. Due to its chromosomal location and trafficking function, this gene may be involved in familial essential hypertension. Three transcript variants encoding three different isoforms have been found for this gene. [provided by RefSeq, Jul 2008] (NCBI Entrez Gene Database, 9570)

Set type: gene perturbation
Association: gene-gene perturbation associations by differential expression of gene A following perturbation of gene B
Measurement: gene expression by RNA-seq

Increased expression (316):
TMED6, PKM, ZNF800, ZGLP1, LDB3, TMEM198, SLC9B1, NUTM1, ASB16, LBP, USP35, AJAP1, MEX3B, FBP2, NWD1, TBC1D23, CNGB3, ICAM1, SDCBP2, LCA5L, TMEM45B, KCNH1, PROKR2, SNTA1, SPSB1,
FTCD, PI15, ENPP3, SMOC1, SAMSN1, CR2, SLC5A8, PCNX2, ALG9, CORO1A, ABCB5, H2BC12, YBX2, ASPHD1, ST6GALNAC3, TALDO1, ATG4B, IKBKE, TFAP2E, LIPH, RXFP1, ROBO3, TMPRSS11D, SACK1B, AR,
MS4A4E, RFESD, GPR162, MED24, IL11RA, RP1L1, ZNF285, SACK1A, ALOX12, RAI2, UQCRHL, KCNMB1, TAL2, GIMAP4, FRA10AC1, MTERF3, SLC39A7, SERF1B, NRROS, CA9, CNFN, PRODH, TDRD1, GMFG, C8orf74,
KYNU, HCRTR1, TNC, PTX3, CD1D, SPINK2, TEX13B, PCDHB6, FOXA2, BTLA, PKP3, ZNF469, TCHH, NOD2, IQCJ, SGPP2, PDZD7, KCNJ8, KCNJ2, CCDC39, LHCGR, FAM90A11, DDC, PSPH, YIPF6,
GPX2, CAPN3, ALX3, CADM1, VN1R1, SEC63, MGAT4C, RBL1, DUSP2, DNAAF1, PLCZ1, C20orf203, SLC2A9, NECTIN4, NARS1, SPMIP9, TEKTL1, CSP2, C19orf85, TMEM238L, H3C14, IHO1, CFAP276, CFAP299, FNDC11,
H2BC17, SPACDR, CIROP, C1QTNF12, DNAI7, NSG2, RASD2, ADORA2A, FLT3LG, TACSTD2, TMEM236, TMEM235, ERVFRD-1, PYDC1, ZBTB12, PCDHB10, CACNA1G, DMP1, PTPRB, GDA, MTNR1A, FOXD1, AKAP6, LOX, HSPB6,
ZNF24, PARVG, CDKL4, BEST2, LGSN, NPIPB6, PNPLA7, TAS1R1, C7orf57, ATP2B2, SLC12A5, ADGRB1, CREB3L3, C1QTNF7, TBX6, ESR1, RUNX3, FER1L6, RNF112, PLET1, HTR1E, GABRR2, CGB7, CAGE1, C2CD4C,
BAHCC1, AUP1, IFITM5, SOD3, KISS1, SIAH3, TP53I11, SFRP5, EGR3, KLK5, FOXJ2, LAIR1, PREX1, NLRC4, RSL1D1, EFCAB5, C6orf163, GSTT2B, PIH1D2, NOX3, RTBDN, KLF5, PRKD2, MIEF1, INHA,
OLFML1, CALHM1, HPX, FGFR1OP2, PTPN22, NAT2, ACTN1, RIN1, SPRYD3, DDI1, LAMB3, PYY, GBX1, CNR1, KCP, WNT4, PLA2G5, PATL2, LIF, SLC36A2, LNPEP, SLC35F3, KLHL17, PRR35, SEZ6L,
TAPBPL, COL9A2, ANKRD53, INPP1, FERMT3, OTOP2, UBXN10, BCL2L10, CLEC4A, LYPD5, PFN4, RFFL, LY6G6D, IGSF10, GCNT3, ZC3H18, SEC24A, CFAP58, STAP1, DGKB, SGCA, PFKFB1, HRC, TWIST1, GRM6,
HIGD1C, RHOJ, CCR10, MAFK, AMIGO3, NRG4, ICAM4, GALNT1, PRDM1, RTP1, S100A2, GNRH1, MUC20, NCCRP1, CRYGD, CRYGB, LBX2, SPEG, B3GNT9, CYP26A1, ACOT12, SPN, PODNL1, MAS1, ZC4H2,
NMUR2, TMEM81, TMEM88, ARMCX6, NUTM2G, AKAP11, BOLL, CMTM6, PLA2G4B, MFSD6L, CASS4, STAB2, PCDHGB4, PCDHGB1, EBF3, MATN4, KRTAP5-11, GAGE10, ZSCAN2, SOWAHD, PIN4, ARL6IP4, C17orf100, EFEMP1, AZU1,
KCTD4, PGM5, M6PR, ADAM20, PPP1R3D, CNTF, ARGFX, OTOGL, FRMPD1, BPIFC, AMDHD1, GREM1, PACS2, SSR3, RRP1, PIP5K1A

Decreased expression (175):
DOLK, CYP27A1, LXN, RHOG, MICB, SLC1A4, TEP1, TAF1C, ATP2C1, GLI1, TCF24, DPEP3, AZI2, ZNF772, TAF6L, RXRB, LRRC37A3, ZNF691, FSAF1, PCSK9, PANK3, ZNF473, F11R, TMEM97, STX10,
MAPK8, PLEKHG6, EFCAB13, PLCG1, C1orf54, GIPC2, TBCC, ATP1A3, ATP6V0E2, NUP107, ZNF175, PNCK, LIPG, PMFBP1, IRF1, BCL7A, CLDN7, EIF4A2, FAM86B1, ZNF597, UNC13D, KPNB1, ZNF205, CCDC61, CLSTN2,
ATPAF2, PTMS, RABL2A, ASB18, PDRG1, TMEM145, LDHD, FAM78A, TMEM230, DRC9, ST6GALNAC5, HPS6, MACO1, CFAP251, CARNMT1, OTULINL, H4C9, SPDYE10, DYNLT2, H4C16, FNDC10, RTL10, IRF2-DT, KIF1C-AS1, PLEKHA2,
ADGRG5, LDB2, HCN4, ZNF638, IL7, CENPA, CCK, NHSL2, EAPP, C2, SOCS3, CCDC102A, CCDC102B, CNGA4, HSD11B1L, PROX1, SH2D2A, TMEM278, ITGA5, VWA1, P2RY12, STAMBP, DPM2, CNTNAP1, PAXBP1,
TIGD6, MPLKIP, CTNNA1, NXNL2, RAP1GAP, ZNF709, ABCG2, EBF1, FEZF1, GABRE, PDGFRB, DENND1C, EMILIN3, VGF, DENND2D, SKA2, NLGN3, CDC42EP5, GLIPR2, TMUB2, MAP1LC3B2, H6PD, EEF1A1, TRIM9, CDIPT,
ARL9, ITGB4, FAM111A, CFAP44, FDFT1, ZNF823, TDRP, NELFE, STK32A, DYRK3, TP53INP2, CHPT1, PLXNA4, TMC1, GPRIN3, LRRC69, RAPGEFL1, MCOLN1, RGL2, FGFR3, EIF5, ARSD, NELFA, STEAP3, GDPD1,
REEP1, LRRC34, GNB2, FLCN, C10orf95, ACAN, DDX52, SCTR, WNT5A, ZNF394, ZNF649, MSRB1, ADCK1, BROX, EPHA7, NCAPG, FNBP1L, NFATC2IP, ARSB, ATG9A, MRPS24, OSBPL8, PIM2, HTATIP2, ANGPT1
